# CPC006 OV7 6H-px12-30.0

Organism: Homo sapiens
Source: Enrichr library LINCS L1000 Chem Pert
Set type: genes differentially expressed after treatment with a drug or compound
Resource: https://clue.io/

Up-regulated or higher (63):
ADAMTS7, ALOX5AP, AP3S2, APBB2, APEH, ARHGDIA, ARL6IP1, ATP6V0E1, ATRAID, BCLAF1, CCHCR1, CD207, CDK17, CDKN1B, CIB2, CIRBP, CLEC16A, DDX28, DDX31, DERA, DNAJC9, EPB41L1, ERBB3, FAM131B, FKBP1A,
FZD1, GUCY1B1, HACD3, HNRNPUL2, HTRA1, IGFBP1, IGFBP2, IL27RA, ITGA2B, ITGB5, ITPK1, KCND3, KCNJ12, KCNMA1, KIF5C, KLF9, KNL1, KRIT1, KRT12, METTL4, MYO1F, NOC2L, NOP14-AS1, NPRL2, NR0B1,
NRL, OPLAH, PDIA6, PHGDH, PTMA, RETREG2, SMG7-AS1, TRAPPC11, UBE2C, UBQLN2, VAMP2, WDR26, ZNF329

Down-regulated or lower (78):
CUL4B EIF4ENIF1 ITCH FRMPD1 ZSCAN12 ABHD2 CAPZA2 CRTC3 ACBD3 ADRA1A PRPF4 ASAH1 RARB ZNF79 SCRN1 CUL3 ERG ITSN1 NRG1 ETF1 IQGAP1 CHN2 ARTN ZSCAN18 ZNF783
ALDH6A1 KLHL22 TMEM230 ZNF10 IL16 IDUA FTSJ1 ZYX ADAM17 ACTL7A ZZEF1 ZNHIT3 FPGS CDC14B ANK2 EGFR ZSCAN16 CFAP68 ITGB4 ZNHIT6 ANK1 ACTL8 PWP1 COPB2 ADM
BIN3-IT1 C6orf62 EHD2 ZNF787 HLA-DRA ADH5 ERAP1 BIRC3 CLINT1 COPZ1 DHX38 COL19A1 B4GALT7 PLPBP KLHL23 LHX1 CD3E KLHL9 ALDH7A1 ELAVL1 CXCR3 GPR135 ZNHIT2 APMAP NNT
EDA BLVRA SKIC2
